Organism: Homo sapiens
Source: Harmonizome dataset GEO Signatures of Differentially Expressed Genes for Transcription Factor Perturbations
Set type: transcription factor perturbation
Association: gene-transcription factor associations by differential expression of gene following perturbation of transcription factor
Measurement: gene expression by microarray

Increased expression (126):
PLIN2, SMNDC1, PHLDA1, BANP, CLN5, ZBTB17, ELF4, NAB2, NSFL1C, ARHGAP45, GSTT1, TNIP2, ING2, PDZK1, ABI3BP, PPP4R1, AMPD3, KCMF1, JUND, ZNF79, VCPKMT, PAPOLA, ID2, HRH1, STC2,
FAM47E, GTPBP2, FLJ11292, UBE2E1, RIOK3, YJU2B, SETD4, LILRA1, CCNT2, LONRF3, ASXL1, BNIP3, APOL2, NAMPT, CALM2, MARCHF5, DYRK1A, WDR47, TRIM8, NCKIPSD, GRB10, RNF103, RMND5A, AK4, CDK13,
KDM4B, OAZ3, ALOX5, CYP26B1, NOL7, MAFF, UBE2G1, SMURF1, CASP5, FAM131A, TXNL1, SIK3, VEGFA, ZEB1, BTN2A1, SMAP1, TXNDC9, TMBIM1, IMP3, ANKLE2, TIPARP, IL1B, TENM4, INSIG2, BRPF1,
CEP72, CFLAR, CXCR4, SYT13, OSER1, ZSCAN16, AKTIP, CCNG2, SOD2, ZNF444, ZNF394, RASSF1, RPL26, BBC3, GPRC5A, MDM2, PPP2CB, PELI1, SMPX, ZNF443, UBN1, SP2, ZFP36L2, SCG5, GBE1,
KRTAP2-4, BCL10, SNW1, CLCN6, TTYH1, COMT, PFDN4, CSTF1, FBXO17, BCOR, HEMK1, MYD88, KDM3A, FEM1B, CRBN, TMEM158, UBC, TOM1L2, ZFP36L1, HIF1A, FGD6, PRKRIP1, PGS1, TTC4, INTS6,
RIT1

Decreased expression (176):
FAHD2A, COMMD4, CALD1, MCCC2, TRIM29, MIR1244-2, PDHA1, KIF20A, KATNB1, TUFM, DMPK, ZC3H4, SLC25A3, ACOT7, DIMT1, CLN3, LOC100506699, NCAPD2, HNRNPA0, HMOX2, HSPA8, TDP1, DGCR8, GLUL, PCDH17,
TLR4, FLOT2, LIMK1, TBCCD1, ALG3, HFE, CCNB1, PTBP1, MTCH2, TUBB, PEG10, PARVB, GPD1L, ATP5F1D, CDK14, DLGAP1, TMX2, PLPBP, UBE2S, TNNI2, EFEMP1, SIGMAR1, BIN1, TRAF3IP3, SMPDL3B,
SRI, TUBB3, HSD17B8, SKP2, SMARCD2, ANAPC5, NACAD, IFITM3, GM2A, MACROH2A1, SDHAF3, PRPF31, AGPAT2, TMEM97, HPSE, GUCY2D, MTMR7, MTARC1, POLR2F, TTPA, VSTM4, POLR2I, SPCS3, CELP, POLD1,
CCDC102B, EEA1, GRK6, PCBD1, HACD3, CENPI, MSTO2P, BIRC5, TMA7, PTN, PTGES, DLAT, HNRNPL, SLC2A8, RRP7A, ADAM19, TMEM144, TMEM14A, MCM7, NDUFS7, PTCH1, CTSC, FABP7, NPRL3, BTN3A3,
GCDH, SNRPF, COMP, ACTBP9, PSMB8, SYMPK, MID1, RIDA, PTPRJ, ABHD6, DKFZP564C152, ELP1, LGR5, ALDH7A1, PDCD4, PRDX6, QKI, TNMD, UBAP2L, MAP2K6, DACH1, RRP8, ADSL, MRPS12, FGFR4,
GAA, ANP32A, HTATSF1, PSMB2, CEP55, AGO2, CAMTA2, BNIP1, NCK1, NLRP3, RAE1, ZNF212, NSG2, TNFSF14, ZFAND5, PKD1, SEMA4D, NEK1, DUSP4, LILRB2, ACBD3, ZNF668, LONP1, EIF5, MAP3K9,
SEPTIN4, IGFBP7, MAP3K4, PARP8, PPARD, IST1, FOXJ3, C1orf116, LIF, SLC2A3, U2SURP, COA4, GPATCH8, PSMD7, SWAP70, ANGPT2, PEA15, IRF9, ATAD2B, MAFG, LRP12, TRO, MPPED2, OXR1, CTBP2,
TMUB2

Gene list: sox4_16636670_acc3_lof_human_gpl96_gds2193
Study: GDS2193
Link: http://www.ncbi.nlm.nih.gov/geo/query/acc.cgi?acc=GDS2193
